Set: CD200
Organism: Homo sapiens
Source: Harmonizome dataset CM4AI KOLF21J CRISPRi Gene Perturbation Atlas
Set type: gene perturbation
Association: gene-gene perturbation associations by differential expression of gene A following perturbation of gene B
Measurement: gene expression by RNA-seq
CD200 molecule. The protein encoded by this gene is a type-1 membrane glycoprotein, which contains two immunoglobulin domains, and thus belongs to the immunoglobulin superfamily. Studies of the related genes in mouse and rat suggest that this gene may regulate myeloid cell activity and delivers an inhibitory signal for the macrophage lineage in diverse tissues. Multiple alternatively spliced transcript variants that encode different isoforms have been found for this gene. [provided by RefSeq, Jul 2008] (NCBI Entrez Gene Database, 4345)

Increased expression (211):
FRMD7, XAF1, BSND, CYP2E1, DNASE1L2, CRB1, TSGA13, CD160, WNT3A, USP26, MAP3K7CL, RASL10A, TBX22, ACR, FABP9, GPR6, SIX3, SIX2, FOLR1, MYBPHL, SSTR1, MYBPC1, UMOD, CRH, TCP11,
ACOT12, ZAP70, SERTM1, PANO1, TPH1, DSPP, TNFRSF4, GUCY2F, UBE2U, PDZD9, CCL5, DSG3, FNDC7, OPRL1, GYPB, CARTPT, NUGGC, FXYD2, OR2A25, SPATA31F1, CFAP65, PHF24, SPATS1, ST6GALNAC2, PROP1,
HTRA4, RD3, SRGN, MATCAP2, CCDC190, CFAP141, GNG14, PNMA6F, DRC3, C1orf232, GREP1, H4C14, LY6L, EZHIP, FMO2, PAPOLB, ASB9, NR1I3, ANXA10, ITK, PTGDR2, PCDHB11, TLE6, MTNR1B, CAPN14,
LRIT3, GOLGA7B, ZIC4, GC, LY6H, F5, NDP, LTB, PNPLA1, PLD4, FAM186A, ATP13A4, FCGR3B, CFH, GOLGA6A, WFDC5, TBC1D10C, AQP7, BTNL3, ITGAL, RFPL1, HBE1, FNDC8, FNDC9, MBOAT4,
MAGEA11, CEACAM16, TOPAZ1, OR13A1, MAPK11, HPX, SERINC4, CDH10, OR52N2, RIIAD1, LMX1A, IL26, IGIP, ALDH3A1, TRIM7, SH2D1A, GFRAL, AMN, ITGB3, ITGB2, UTS2B, TEX12, HELT, TEKT2, FZD1,
PRR15L, POU3F2, PTCRA, CEACAM20, C17orf78, SLC34A2, OPN1SW, MAPK8IP2, DNAH8, ABCD2, PF4V1, TMPRSS15, RTN4RL1, CHRDL2, TTC36, CEACAM21, PADI3, TEX35, TGM7, CEBPA, RPL3L, HSPH1, HCLS1, MACROD2, RPLP0,
UBE2O, CEP120, CSGALNACT1, ZNF251, PTGS1, NMBR, ZNF888, TANK, SLC8B1, DAB1, NCAPG, PABPC1L2A, PCDHGB4, CFAP74, ARMCX6, RAG2, ZNF865, ZCCHC4, HAPSTR1, RFC5, PLOD3, SH3GLB1, FUCA2, LRRC38, PRSS53,
CRISPLD1, GNLY, GRIN1, YME1L1, CLYBL, THEM4, CXCR2, TRIML2, ZNF584, C20orf204, BATF2, MLYCD, AASDH, JOSD1, ADCY2, ZNF682, TINF2, MICU3, DIP2A, SNTG1, KLHL24, CRLS1, HRC, EFCAB10, GPSM1,
BEX5, C8orf58, SEC61B, POLR3H, SLC7A14, HBEGF, AGO1, CAPRIN2, BDP1, NEURL4, ARHGAP5

Decreased expression (124):
DLX4 MFAP4 EIF3CL GPR75 AKR1D1 C7orf78 HSD17B13 PCDHGA7 MCHR1 SERPINA5 HLF GCKR PCDHGA12 KCNRG LONRF2 SULT1A3 CD300A OXT PGBD4 PCDHB4 EVPL TLDC2 IL1A NSG2 ADAP1
DRC1 MEIOSIN ANKRD53 GARIN1A INSL6 ADGRD1 CBLIF PRR35 MINDY4B EMILIN1 HLA-DOB ARR3 GTF2A1L CDNF IGSF6 CATSPERD MARCHF11 TAF2 MEX3B ATP2B1 NFX1 CCDC106 EXD1 TSPAN3 WDR89
DAZL CD200 ZBED1 SCNN1A TRIP12 NOTCH4 ZNF365 BBS5 TNFRSF18 SHC2 SPATA16 RAD21L1 FGF18 MAGEL2 ECEL1 STT3B NPTX2 S1PR1 POT1 ALG11 SF3B3 METTL2B AK6 TDRKH STK32B
SPIN2A NPY5R SPECC1L DSCC1 AIDA TMBIM4 DDX59 CCDC170 IKZF3 TNFSF9 EPM2A CLIC2 GRHL3 CHRM2 DTX1 CLEC11A MPZL2 UTF1 RPL26L1 ARL17A CCT6A SHOC2 SGF29 TRAM2 CCDC180
STXBP4 PCGF6 PPFIBP1 GSTZ1 GKAP1 BRPF1 SLC39A6 DLAT PCOLCE2 EIF1 HNRNPA1L2 SLC39A11 MYH9 HID1 LMBR1L SYN3 PDE6D SUGCT NCOA1 PCDH10 ERV3-1-ZNF117 SAAL1 CATSPERQ VANGL2
